Gene set: Sapanisertib_NCI-H460
Species: Homo sapiens
Database: Harmonizome dataset Tahoe Therapeutics Tahoe 100M Perturbation Atlas
Description: Sapanisertib perturbation in NCI-H460 cell line (Tahoe Therapeutics)
Set type: drug perturbation
Association: gene-drug perturbation associations by differential expression of gene following drug perturbation
Measurement: gene expression by RNA-seq

Increased expression (100):
- GDA (guanine deaminase)
- TXNRD1 (thioredoxin reductase 1)
- EEF2 (eukaryotic translation elongation factor 2)
- FMNL2 (formin like 2)
- NAMPT (nicotinamide phosphoribosyltransferase)
- FTH1 (ferritin heavy chain 1)
- ZEB2 (zinc finger E-box binding homeobox 2)
- MCTP1 (multiple C2 and transmembrane domain containing 1)
- SOD2 (superoxide dismutase 2)
- KYNU (kynureninase)
- NPM1 (nucleophosmin 1)
- CD109 (CD109 molecule)
- GRAMD1B (GRAM domain containing 1B)
- PABPC1 (poly(A) binding protein cytoplasmic 1)
- AKAP13 (A-kinase anchoring protein 13)
- PCBP2 (poly(rC) binding protein 2)
- CXCL8 (C-X-C motif chemokine ligand 8)
- SPAG9 (sperm associated antigen 9)
- EZR (ezrin)
- ESYT2 (extended synaptotagmin 2)
- TGFBR1 (transforming growth factor beta receptor 1)
- EEF1A1 (eukaryotic translation elongation factor 1 alpha 1)
- SLC2A3 (solute carrier family 2 member 3)
- MCL1 (MCL1 apoptosis regulator, BCL2 family member)
- MYOF (myoferlin)
- FNIP1 (folliculin interacting protein 1)
- SRGAP1 (SLIT-ROBO Rho GTPase activating protein 1)
- SPOCK1 (SPARC (osteonectin), cwcv and kazal like domains proteoglycan 1)
- SLC16A6 (solute carrier family 16 member 6)
- TBC1D8 (TBC1 domain family member 8)
- JMJD1C (jumonji domain containing 1C)
- ERO1A (endoplasmic reticulum oxidoreductase 1 alpha)
- TNPO1 (transportin 1)
- CENPF (centromere protein F)
- HNRNPA1 (heterogeneous nuclear ribonucleoprotein A1)
- RTN4 (reticulon 4)
- TM4SF1 (transmembrane 4 L six family member 1)
- ANKRD28 (ankyrin repeat domain 28)
- AVL9 (AVL9 cell migration associated)
- AKT3 (AKT serine/threonine kinase 3)
- PPFIBP1 (PPFIB scaffold protein 1)
- EPB41L3 (erythrocyte membrane protein band 4.1 like 3)
- SQSTM1 (sequestosome 1)
- DOCK4 (dedicator of cytokinesis 4)
- GPRC5A (G protein-coupled receptor class C group 5 member A)
- CRIM1 (cysteine rich transmembrane BMP regulator 1)
- LAMA1 (laminin subunit alpha 1)
- HSPD1 (heat shock protein family D (Hsp60) member 1)
- CUL4A (cullin 4A)
- SFPQ (splicing factor proline and glutamine rich)
- SPTBN1 (spectrin beta, non-erythrocytic 1)
- LRMDA (leucine rich melanocyte differentiation associated)
- DYNC1H1 (dynein cytoplasmic 1 heavy chain 1)
- NEK7 (NIMA related kinase 7)
- KMT2E (lysine methyltransferase 2E (inactive))
- NCKAP1 (NCK associated protein 1)
- RPL3 (ribosomal protein L3)
- CTSL (cathepsin L)
- TUSC3 (tumor suppressor candidate 3)
- SLK (STE20 like kinase)
- RICTOR (RPTOR independent companion of MTOR complex 2)
- PHIP (PHIP subunit of CUL4-Ring ligase complex)
- PTEN (phosphatase and tensin homolog)
- RB1CC1 (RB1 inducible coiled-coil 1)
- KTN1 (kinectin 1)
- RASSF8 (Ras association domain family member 8)
- MAGI2 (membrane associated guanylate kinase, WW and PDZ domain containing 2)
- HSP90AB1 (heat shock protein 90 alpha family class B member 1)
- VPS13C (vacuolar protein sorting 13 homolog C)
- MATR3 (matrin 3)
- ANXA5 (annexin A5)
- EXOC4 (exocyst complex component 4)
- NPC1 (NPC intracellular cholesterol transporter 1)
- ARHGEF28 (Rho guanine nucleotide exchange factor 28)
- PUM2 (pumilio RNA binding family member 2)
- SNX9 (sorting nexin 9)
- SDCBP (syndecan binding protein)
- EIF3A (eukaryotic translation initiation factor 3 subunit A)
- IGF1R (insulin like growth factor 1 receptor)
- UTY (ubiquitously transcribed tetratricopeptide repeat containing, Y-linked)
- FAM13A (family with sequence similarity 13 member A)
- ASPM (assembly factor for spindle microtubules)
- TOP2A (DNA topoisomerase II alpha)
- MSN (moesin)
- CLTC (clathrin heavy chain)
- EIF4G2 (eukaryotic translation initiation factor 4 gamma 2)
- GOLGA4 (golgin A4)
- CDC42BPA (CDC42 binding protein kinase alpha)
- ZNF292 (zinc finger protein 292)
- ANXA1 (annexin A1)
- CARD16 (caspase recruitment domain family member 16)
- ITGB1 (integrin subunit beta 1)
- FAT1 (FAT atypical cadherin 1)
- ERRFI1 (ERBB receptor feedback inhibitor 1)
- NHSL1 (NHS like 1)
- EXOC6B (exocyst complex component 6B)
- OSBPL8 (oxysterol binding protein like 8)
- PJA2 (praja ring finger ubiquitin ligase 2)
- AFF4 (ALF transcription elongation factor 4)
- SMURF1 (SMAD specific E3 ubiquitin protein ligase 1)

Decreased expression (100):
PDE4D, FN1, PDE3A, DST, CD55, VCL, TPT1, ADAMTS6, PLCB1, AGAP1, DPP10, COL5A2, TMSB10, HSP90B1, MAML3, PTMA, HSPA5, RBMS3, PRELID2, P3H2, PLEKHA5, RPS24, PCBP3, ZC3HAV1, PDE10A,
SEMA3A, PSD3, PTPRM, NCKAP5, CACNA2D3, COL4A5, RPL35A, PM20D1, ATP1B3, INTS6, PRKN, PITPNC1, NRCAM, LSAMP, RPL31, RPL26, RPL37A, NHS, ADGRD1, TENM3, PDE1C, PDLIM5, CTNND2, KIAA0825, PCDH15,
HLA-B, EPHA4, AUTS2, NT5C2, RPS19, RPLP1, EFNA5, SLC39A8, RTN1, GNAS, RPL9, RPS12, RPL12, DENND1A, TENM2, COL4A6, GPC6, RPS8, TMTC2, WARS1, RPL34, SDK1, RPS27A, AEBP2, RPS3,
RPS25, RPL36A, RPL38, FNDC3A, RPLP2, GAPDH, RPL19, RPS21, RPS17, GLCCI1, RGS2, OASL, RPL36, PDE7B, SOX4, RIGI, RPL7A, ADGRB3, HLA-A, RPH3AL, RPS29, BCAS3, UNC5D, FSTL4, ARHGEF7
